# CRCGN017_MCF10A.TP53.M_24H:E07

Organism: Homo sapiens
Source: Harmonizome dataset Carcinogenome Chemical Perturbation Carcinogenicity Signatures
Set type: small molecule perturbation
Association: gene-small molecule perturbation associations by differential expression of gene following small molecule perturbation
Measurement: gene expression by L1000 assay

rotenone 101.98 um perturbation at 24 h in MCF10A.TP53.M (Carcinogenome)

Increased expression (522):
PTGS2, CHIC2, MSRA, IL1B, TICAM1, GLRX, PCK2, TP53BP2, HMOX1, CXCL2, RGS2, IL1A, PMAIP1, AARS1, AGR2, MTHFD2, TNIP1, GARS1, WIF1, SERPINB8, SARS1, CARS1, POLD4, DNAJB2, CXCL3,
DUSP14, TXNRD1, TRIB3, SLC1A4, RBP4, CHAC1, ASNS, LRP10, FYN, CCDC92, G0S2, TMEM40, VAT1, ST6GALNAC2, NCK2, C2CD2, EDEM1, KRT34, YARS1, NPC1, ATF3, OXSR1, CDPF1, SNAP25, SOX4,
MYH9, GFPT1, PYCR1, TIMP2, MAP1LC3B, CHGB, PLAUR, ALAS1, RTN4, SLC75A1, SERPINB7, IGFBP3, IRF6, RELB, VSIG2, NDRG4, GTPBP2, TPM1, COMP, BNIP3L, ARHGEF2, WIPI1, CCL2, ATF4, CYB5R2,
STXBP1, NIT1, SQOR, TAGLN3, LAMC2, SLC6A11, STAP2, KCNK1, TJP1, SLC6A9, TNFAIP1, TES, PKP1, HBEGF, FHL2, HERPUD1, IGF2BP2, RUNDC3A, NCF2, STMN2, LAMB3, CEBPG, FLNB, CDCP1, UPP1,
TMBIM1, MINDY3, ULBP1, AMOTL2, IER3, PRSS3, PSAT1, KLHL9, IL36RN, OPTN, PDLIM1, GADD45A, PLEK2, SERPINE1, PPP2R5B, ULBP2, EPHA2, PPCS, ZC3H12A, PSEN2, PLD2, CXCL8, ALOXE3, EHD1, DDA1,
CNRIP1, MX1, ATOSB, NUPR1, BSDC1, IL23A, VSNL1, WNT7A, PLAU, CRCT1, AKTIP, CD55, SLC2A1, PHGDH, CEBPE, DNAJB9, SNCB, SULT4A1, EDN1, SLC7A11, SLC20A2, IL4R, USP6NL, MAP1B, MACO1,
GSAP, INHBA, GABARAPL1, SIL1, HSPA13, TERF2IP, MINDY1, SQSTM1, BDKRB2, NDEL1, TNF, MRAS, LOC107987462, OCLN, SH3GLB1, RAB8B, MARCHF2, LOC128125814, TGFA, SNAI1, EHD4, ARMCX3, MICALL1, CDIP1, SPATA2L,
JMJD1C, AMN, RMC1, GARRE1, MYO6, NDRG1, RIOK3, XPNPEP1, GPC1, MARS1, CLIC4, GRB10, SYT1, ITGA2, MAFF, PLK3, GDI1, RFTN1, MLLT11, CSGALNACT2, LYPLA1-TCEA1, VPS37C, GCNT1, IL36G, SERINC1,
CYP27B1, AVEN, RAB6A, CSRNP2, IRF7, PMP22, DUSP5, GABRD, IL6, CNTN1, MEAK7, APLP1, SPINT1, HAMP, CAP1, STC2, HSPA5, RNF122, CSF3, FNDC4, MYL9, SERPINB2, ISG20, XPOT, COL17A1,
GNL1, RIPK2, LRRC8D, LRRC32, MAFG, STX5, LOC102724560, LGI1, LUZP2, F11R, RNF11, HCAR3, ARHGEF5, SAMD9, KLC3, GABRG2, RAP1GAP, CEMIP2, PTPRE, SLC6A14, FGF9, NECAP1, RPS6KA2, OLAH, RHBDF1,
PHF20L1, OPLAH, CIRSR, P2RX3, ITGA6, JOSD1, ANXA11, FBXO2, SP100, B3GNT3, RAB9A, MICAL1, PSG5, CHMP1B, IFRD1, MACF1, NEFM, ZNF23, LRRC42, MYOZ1, PRSS22, B4GALT4, PARP12, TRIM8, DDX19B,
OTUB2, STBD1, TMEM53, PTK2, UBQLN2, KRT33B, KLC1, KDM6B, NMNAT2, RAB4B, SAMD14, OSBPL2, DCSTAMP, SLC37A1, SDC4, PTPRN, MAGED2, NEFL, QSOX1, IL33R, LOC127933115, FST, NSG2, ECM1, NR1I3,
IL22RA1, ANO10, CSF2, SLC35A3, LSR, ASAP2, ATG13, NARS1, F3, KRT23, RAB3GAP1, ARPC2, KRT9, OVOL1, GRAMD2B, ISG15, IFNGR2, ZNF423, PXDC1, VRTN, PPP1R15A, TGM1, ITPRID2, MYF5, TMEM59,
MUC13, KLF3, CAB39, MYBPH, RAP1GAP2, ERCC1, GRB7, KCMF1, GABPB1, MS4A3, NKAIN1, S100A12, DNM3, NR4A2, PPP1R11, TCAP, EPPK1, LMTK1, KCNA2, RTCA, SLC35B1, FPGS, MBD5, ETS1, CHRNA2,
COX7A1, KRT33A, PSEN1, S100P, LHPP, CA6, GABARAPL2, PCGF3, DBN1, DUSP8, SLC2A9, CDK17, CDC42EP1, CCT6B, DHRS7, MFGE8, PPFIA2, MOGAT3, STX4, RASAL2, BNC1, MMP9, SLC12A4, SV2B, GABBR2,
RTN2, KIF5A, ATP6V1G2, KRT3, YIPF1, SLC12A6, N4BP3, LMX1B, PGAP6, SLC2A6, SCRN3, TNNI1, STX8, PIK3CA, WARS1, CSNK1E, SIGLEC5, AZU1, H2BC21, TMEM184B, FOSL1, P3H1, IGF2R, ALCAM, LITAF,
DKK3, SHBG, CCPG1, HLCS, RAB3GAP2, SLC12A5, SH3GL2, NRBF2, WNT8B, RABGGTA, HSD3B2, TCP11L1, SCT, RAB32, PDXK, LAD1, CBARP, KRT83, AEN, OTC, CHRNA3, STXBP2, PRODH2, AK5, KDM4A,
CLCN4, RB1CC1, TNFSF15, CDSN, SYN1, CDH15, TTLL1, RALA, IL1RN, MYO1D, GDPD2, ACTC1, ALS2CL, ADRA2B, SHMT2, CRELD2, TNS4, KRT16, CXCL5, PSG7, TINF2, TRPV5, LARP6, BRINP1, ADIPOR1,
MYO1B, TGIF1, UBTD1, BICDL1, SNAP91, SLC3A2, BCL2L13, DSG3, SFRP5, STAM2, PLEK, PLEKHS1, IRF9, IST1, ATP2C1, HYOU1, RHBDF2, CALB1, P4HA2, LONP1, APOBEC3F, APLNR, OR2H1, TLX1, ACTR3,
CCNG2, SYNGAP1, BMAL2, REM1, MYL6, DBNDD1, FOSL2, EPB41L4B, FABP4, ELL2, NGRN, GPT, TBC1D19, PCYT1B, ARID4B, COQ10B, UNC13A, MAPKAPK2, MAP3K20, IQSEC2, KRTAP1-1, INSIG2, CNIH4, TNFRSF12A, RUSC2,
VEGFC, PTP4A3, CACNA1S, IBSP, SV2C, IQSEC3, TTC9, MARF1, CSRP1, CRIM1, GJC2, DENND1B, YIPF3, BEST1, HEBP2, RBP3, ACTL6B, PTPN21, KDM6A, ELF5, VAMP8, TNIP2

Decreased expression (604):
UBE2C, PSRC1, UQCR10, TOP2A, NUSAP1, HOXA5, CDC45, PCNA, CDC25B, STMN1, KIF11, CDK1, CCNB2, SUV39H1, MCM3, OXA1L, MAD2L1, DCK, NEIL3, CCNA2, BIRC5, SESN1, TIMM9, B4GAT1, ITGAE,
POLE2, CENPA, FBXO5, RACGAP1, CCNF, KIF4A, DBF4, ASF1B, ANKRD10, TSEN2, PSIP1, OIP5, CDK4, DLGAP5, PLK1, NCAPD2, CD320, UBR7, KHDC4, KIF15, AURKB, POLE3, GINS1, CKAP2, RPA3,
ERCC6L, FOXM1, SPDL1, KIF20A, SPC25, PIMREG, AURKA, HMGB2, DSN1, MRPS2, FANCI, THAP11, PSMG1, ASPM, LRIG1, KIF23, CEP55, KIF18A, G3BP1, ITGB3BP, POLR3K, PARP1, NCAPG2, GINS2, NEK2,
PARPBP, PBK, FEN1, HMG20B, NAT10, PRPF4, TROAP, POLA2, PRPF31, KIF14, NCAPD3, CISD1, TRIM28, CDCA3, MCM5, ZWINT, SPPL2A, TFAM, MYBL2, DEPDC1, XPO1, TTK, TPX2, MCM10, GNPDA1,
ADI1, CDC23, CENPM, MCM6, FASTKD3, PAXIP1, TSC22D3, CDKN3, RFC3, BORA, CDC7, RBM14-RBM4, TMPO, NUP43, POLR2L, DFFA, KIF18B, CDT1, CSTF1, MPHOSPH9, TACC3, BZW2, HJURP, MCM7, HMMR,
RPP30, NDUFB6, LSM5, ZNF83, MCM4, PCLAF, OXSM, C1QBP, HMGN2, LSM6, FKBP5, RESF1, S100A4, CDC6, FAM216A, PTTG1, NCAPH, CDCA8, FOXRED2, TM9SF3, TAF5, PUS1, CENPS-CORT, SNRPA, MKI67,
APIP, CENPU, NUP62, CD2, RBL1, MRPS34, ZBTB24, NOL8, HMGB1, RFC2, TRMT5, LETMD1, TIMM8A, AIFM1, TSPAN4, ACYP1, APPL1, CENPN, BRIX1, ANAPC1, DDB2, APEX1, RWDD1, TRIP13, BRCA1,
LMNB1, RNF167, SHQ1, CENPB, SNRPF, RFC4, YKT6, ZBED5, POLR2H, TSPAN6, LSM3, DDX46, DTL, SLC27A5, SLC37A4, RMI1, ELP5, LBR, NUP107, MIS18A, NDC80, NUP133, NELFCD, ZNF282, ATF5,
SNRPD3, RAD51AP1, GTF2A2, ZBED8, HSD17B11, BLCAP, FBL, CUTC, UBE2M, DNAJC15, NT5DC2, RRM2, LSM2, ICE1, SUMF2, ZNF211, AP5M1, THYN1, MAP7D3, GMNN, NDUFS3, NUP85, NOP16, EIF3E, SS18L2,
TMEM38B, EZH2, PPP1CC, PMPCA, DSCC1, SUPT16H, YEATS4, KDELR1, TWNK, LAGE3, BOLA1, MRFAP1L1, SNRPE, GEMIN2, PALB2, PPM1G, HDAC2, POP5, MEPCE, SMC4, SDHAF3, STARD7, TUBA1B, ANKRD17, COASY,
GEMIN6, AUNIP, TTI1, DNMT1, CHAF1A, SHCBP1, IMPDH2, SMARCD2, DARS2, SOCS5, POLD1, PPIH, GTPBP8, CSE1L, SLC2A4RG, DUT, TSEN34, MSH2, UXT, ELP4, CBX3, PSMA3, SLC5A6, CNNM3, MRM2,
RBMX, PARP2, DNAJC24, HNRNPR, NUP37, BLM, HELLS, PARP16, AHCY, PXMP4, TARDBP, NUP205, CYCS, LUC7L2, MAZ, METTL17, TPGS1, TBC1D10C, H2AZ1, CLN6, PPP2R3C, ESPL1, PSME1, EID1, SPIN2B,
EED, QARS1, TIPIN, IDH3B, PFAS, GTSE1, SKA1, RPP25, RFC5, PTGES3, TMX1, INTS5, TASOR, HNRNPF, EXO1, MRTO4, COQ3, INTS13, ADNP, COL4A2, TP53RK, MCM9, FRAT2, SRMS, POLE,
POLR1A, COA1, SNRNP40, MSH6, SNRNP25, CTR9, RUVBL1, CKS2, ISOC2, SLC25A13, NASP, EIF4A3, SF3A3, CDC25C, SLC38A6, TOP2B, NOAZFP, TCTN3, ORC6, THOP1, MYCBP, E2F8, ARHGAP11A, ACP6, NETO2,
NDUFA8, NPR2, MRPL12, GET3, CRTAP, TKT, TOMM6, COMMD9, PTBP1, BTN3A2, HNRNPAB, ANP32A, PRC1, RNASE7, HMG20A, HACD3, MRPL3, ADH5, POLA1, SIVA1, ATAD2, MCMBP, OTUD3, HAT1, RPIA,
RFWD3, DNA2, TOMM70, POLR2F, SARS2, UNC119B, TEX10, WDR3, UBE2S, BMPR1A, USP1, LYSET, HEATR3, HLA-DRB3, KIF20B, P2RX5, ELAC2, NPC2, PSMA2, CLNS1A, ABCE1, SLC25A10, CDC20, MGST2, ZC3H4,
PEX11B, HADH, FRG1, PRPF8, ANP32E, UNG, NOC3L, DHX35, DENND1C, RRM1, NUCKS1, DNAAF2, HSPA14, WDHD1, GINS3, KAT2A, STOML2, DPYD, NLRP2B, KDM1A, DTYMK, ENTR1, GZMK, MRPS17, PAFAH1B3,
THG1L, PDSS1, GINS4, MEN1, SPAG5, COMMD3-BMI1, NOL11, TOPORS, SCAP, ZNF324, CYREN, POLR1G, DDX23, ACOD1, MRPL16, MPV17, SNRPG, TCEAL1, ZDHHC6, POLR2D, HOXA10, ING1, TEFM, NFYB, ANKRD49,
SAP30, DKC1, MAP3K6, HAUS7, H2AX, TARBP1, CENPX, GRAMD4, PSMA4, LSM7, BLMH, GEMIN4, SPTSSA, NEK4, UTP3, XRCC6, GPD1L, SDHD, PAICS, CENPI, ATP5MC1, DFFB, ZMYM1, CHAF1B, MED28,
SF3B3, HAUS6, CAPN15, PRKAG1, PPP1R8, RBM48, DHFR, UTP20, SEMA4D, NAP1L4, CD58, KYAT1, SPG21, COX15, TYW1, TDP1, POLD2, TMEM131L, CCT4, ALG3, TMEM126B, PRCP, MED21, MTHFD1, SF3B4,
EIF3B, MYC, DDX11, DEK, GID8, NLRP4, NPM1, RSRP1, QTRT1, COQ2, NUFIP1, RAB33B, NOC2L, HMGB3, MRPL46, CKS1B, RSL1D1, COMMD8, BANF1, PA2G4, SLIRP, CABIN1, VBP1, HSD17B10, PNN,
CRIPT, MMS19, ATRIP, SDHAF1, TRMT61B, MYG1, SNRPD2, ARL10, VDAC3, CCDC47, CS, TMEM14A, CKLF-CMTM1, SAC3D1, DVL2, LRPPRC, AGL, LAG3, TMEM109, SIGMAR1, RIC8B, DEAF1, FXN, BTBD2, CENPF,
USP19, NUP54, SNRPB, RBM23, E2F1, TEX30, ABCF3, NDUFC1, INTS14, NXT1, PRRC2A, MKKS, MELK, NSA2, TXNDC9, ASCC2, HNRNPM, SUOX, FZD4, CDK5RAP1, URB2, GRSF1, TOPBP1, VRK1, ASF1A,
DHX29, ERH, UBP1, SRRM1, CCNG1, KANSL2, GOLGA7, ARHGAP19, FUS, NPM3, TMEM106C, CAMLG, RITA1, ABCC4, WDR82, SMARCD3, PDCD2, PUF60, NUP42, ALG6, NUDT1, SHPK, ZNF692, DCAF16, PPA2,
MSMO1, USP39, EIF4E, PCYOX1
